Gene set: CPC015 A375 6H-selamectin-10.0
Species: Homo sapiens
Database: Enrichr library LINCS L1000 Chem Pert
Set type: genes differentially expressed after treatment with a drug or compound
Resource: https://clue.io/

Up-regulated or higher (158):
DIPK2B, CAPRIN1, HOMER2, IFNW1, LSM14A, TCERG1, ARHGAP28, ACO2, OR10J1, ENTREP3, ASRGL1, FZD3, PRAF2, DCAF10, CXCR5, CD44, BAP1, EI24, CTRL, ATP11A, HDC, TGFB2, COL10A1, FOXC2, CPD,
NOX4, LAP3, ARID4B, SOX11, KIF18B, JPT2, RAD50, MNAT1, RPA1, GPR107, SZRD1, RBPJ, FBXL12, NABP1, DKK3, NPTN, FAM149B1, CA14, ATP2C1, PPFIBP2, ARSD, XBP1, AAK1, SYDE1, PPP1CA,
PWP1, ITGBL1, HSD17B11, NOS3, DTX2, NOSIP, KAT8, NPM1, REEP5, TAF1A, CCR9, C2CD5, ALDH3A2, ICOS, CALU, CEP76, ATP2B3, AP2S1, DYRK2, CCHCR1, NR0B1, SUB1, TAF4, AMDHD2, ITGB5,
DR1, PRCP, PLCE1, ADAMTS8, CMAS, ADH5, PPP1CC, PPP1R14B, ADAMTS7, PHKB, REEP4, BCLAF1, UBE2C, WASHC3, HNF4G, SYK, C5, NRG1, DNTTIP2, RREB1, ABCA5, CAV2, P4HA2, CACNG5, BCL7C,
EIF4B, DDX31, ARHGEF3, CCDC59, HAVCR1, H2BC4, CCL25, PTPN21, CDH3, EDNRA, CHD8, CACNG4, UTP14A, ATP2B1, GZMA, NPEPL1, ZNF148, TBC1D1, ADCY2, NQO2, CLIP1, SMNDC1, CARMIL1, GRIK1, HAUS5,
CCND2, COIL, DTNA, AASS, KIF5C, AQP1, C11orf71, GAPDH, CDC20, UBQLN2, AKR1B1, ODR4, LMO4, FBXO9, HLF, DGCR11, NR3C1, NALF1, XPNPEP2, FERRY3, SLC19A4P, ANP32A, HEMK1, NPRL3, TAX1BP1,
GALNT2, GOLGA2, TM4SF1, ARID5B, TAOK2, CEP72, JAKMIP2, NR0B2

Down-regulated or lower (126):
GRN, FDFT1, CALM1, CLDN18, CLCA2, GCG, COMT, AMZ2, DYNC2LI1, AAGAB, KIFBP, CHST3, GATA3, ACOT7, ADO, RAB27A, DCTN3, ATP5MJ, CPOX, MAPKAPK5, TOR1A, HLA-DMA, PTK2, CD81, CASP7,
APOC4, FH, DCK, FBXW4P1, KDSR, ADRB2, ACSL5, CACNB1, SUGCT, ADAMTS2, ATRX, ADCY2, COL10A1, DEGS1, LSR, EML3, ZNF821, HFE, ARMH3, CETP, KPLCE, GPR25, DDR1, NMT1, BDH1,
GPRC5B, GPLD1, ATRAID, CBLB, STAT5B, CACYBP, FN1, COL8A1, GPATCH3, TIMM17B, AGGF1, CALR, DAXX, GTF2A2, FGFR3, CHRNA4, PUF60, COPZ1, CRNN, ACTB, CES3, NGRN, CEACAM5, CASKIN2, ANKRD12,
ADGRB3, TMEM258, CHEK2, CEP135, ESRRA, ATP7A, CPNE6, FAM215A, ZC2HC1C, SHC1, ASS1, LINC00574, COPB2, CEBPE, ZNF862, NTRK2, TP53BP2, ETHE1, ADAM17, DHRS2, PIGB, ARTN, AKAP9, DNPH1, CDKL5,
EP300, ASGR2, BABAM2, DUSP3, ERG, ATXN7L1, DNAJC9, ERN1, TFDP1, COL5A1, EGFR, BCLAF1, EVA1B, OXCT1, HNRNPU, CENPC, CSE1L, AKAP10, GFI1B, POP4, CIB2, ABCA2, ABCF3, CD8B, CYP1A1,
CRB1
